Organism: Mus musculus (genes given as human orthologs)
Source: ChEA3 benchmark signatures
Content: genes that go down after a single transcription factor is knocked out, knocked down or overexpressed (GEO study)

Genes (311):
RPL10, TMED4, WNK1, PTGDS, TUBA1A, MT1A, MLF1, PVALB, TSPO2, TSPO, MSRB1, DHRS7, PDHB, PLA2G1B, ACADM, TUBA1B, CD81, ACTB, PPP1R18, SEC31A, RNF10, SRPRA, SH3BGR, SLC6A9, DIP2B,
PABPC4, COX6A1, HDGF, SDHB, SURF4, COQ9, TEX261, IGSF10, H3-3B, CHPF, CMC2, UBL5, ATP5F1C, CHCHD10, LRP1, TPI1, CIRBP, ME1, FKBP8, POLR2F, SF3A2, COL6A1, MCRIP1, ACTC1, PAM,
ISLR, MYPOP, SQSTM1, LDHA, GLTP, H1-2, TRAK1, PERP, PTP4A2, TWF2, IFT88, SOD3, CLIP4, ZC3H3, ATP5F1A, S100A6, SLC35B1, MEF2A, CLPTM1, YBX1, MFF, ACTG1, AKT1, AKT2, CYP2E1,
LTBP4, NAV2, NUDCD3, FSCN1, OCIAD1, RSPH1, PRNP, DHODH, KMT5A, IGF1, APP, NIPSNAP2, MRPL52, BZW2, TRPC4AP, WBP1, CYFIP2, MEMO1, SELENOF, GAA, MLYCD, MYADM, NUDT3, NRTN, GINM1,
RPLP0, LAMP1, COL1A2, TUBA1C, TMEM230, BCKDHB, PLK3, TBC1D10A, MORF4L1, SLC25A11, PTMS, CORIN, MGP, ARF1, MRPL27, SYNGR2, EEF1A1, TMEM119, UQCR11, CCNG1, RAP1GAP, NDUFA11, COPA, TFF1, MAF1,
AHNAK, U2AF2, BGN, PDK4, GTPBP4, ARFGAP2, SUGT1, MT2A, S100A1, LUM, GDPD3, GAS6, PSMA6, PPTC7, SUMO3, GSN, CHPT1, SMOC2, ANXA11, MYL2, MACF1, UBC, PCOLCE, MYL4, SNRPB,
H6PD, SLC25A39, TRIM27, GLRX, PGK1, PRKAR1A, MDH2, RNASEK, NDRG4, GAPDH, FLOT1, CTSD, CS, FEZ2, GSTM1, SPRR2G, MAEA, RPS6, CD63, RIT1, ABCD3, RPL41, GNAI2, INPP4A, SERPING1,
EIF3K, DSTN, CYC1, NOMO1, ATP6V0E2, DIPK1B, DCN, PLA2G12A, NDUFB5, PYGB, NDUFV1, SYNGR1, SLC4A3, VPS51, CD74, GSTP1, ACSS1, PHF1, EMP2, MAPKAPK5, SPRR1B, MYL7, ANXA5, BASP1, NUDT19,
GARS1, STARD10, ARHGAP39, FBLN1, PIP4K2C, SERPINE2, RPL37, KRTAP5-1, HMGB3, NAXE, SSPN, ACTA2, HCN2, GLRX3, MEF2D, GCDH, FTH1, NUDT4, FBXO6, UBB, HFE, UBE2L3, RNF167, GJA1, ELOB,
IER3, ALK, HGS, PPIF, TSC22D4, PSD, SKP1, RABAC1, CISD1, STX12, SPRR2E, NTN1, NPPA, RYR2, UQCR10, MFN1, ALDOA, RPS11, NEDD1, ATP6V0C, DCAF12, STK40, FXYD1, SCX, HAP1,
PPP2R5A, PDCL3, MYL1, S100A13, NDUFA9, SELENBP1, LDHB, CLIP1, SMPD1, PKM, ACADS, HIBADH, JUND, CIAO2A, HTRA2, RAMP1, FOXRED1, EPN1, COX7B, HINT1, DNPEP, LPL, ATP11A, BAG1, THAP4,
ANAPC5, ATP5PF, COL1A1, FAHD1, UQCRC2, PNKD, PPIA, IDH3A, ANGPTL2, RTN2, HPCAL1, GPC1, SDHC, PTGES2, TANGO2, ATP5MK, SDHD, ACO2, BSG, REEP5, CSNK1A1, LAPTM4A, ATP6V1G1, IMMT, RPL37A,
HINT2, TXNIP, PIGQ, PSME4, CLIC4, TMEM129, MYL9, GAS1, ALAS1, CAPZB, IGF2BP2

Experiment: ESRRA KO MOUSE GSE8106 CREEDSID GENE 2613 DOWN
